Silenced gene: FZD8
Species: Homo sapiens
Database: CM4AI KOLF21J CRISPRi Gene Perturbation Atlas, Harmonizome

Up-regulated genes (231):
ACVR1, ADAM29, ADTRP, AGR2, AKNAD1, ANGPT1, APH1A, API5, AQP1, AQP8, ARID3C, ARL13A, ARL5C, ARR3, ASCL3, ATG4C, B3GNT4, BBS2, BCL2, BMP3, BTBD16, BTNL3, C12orf57, C16orf89, C3AR1,
C5orf46, C9orf85, CACNG1, CASK, CCDC47, CCL17, CCL19, CD151, CD19, CD52, CERKL, CFAP74, CFP, CHODL, CHRM4, CHRNB3, CIMIP4, CLCNKA, CLEC7A, CLYBL, CMAS, CMPK2, COPZ2, CORO2B, COX6A2,
CRACD, CRTAM, CTAGE9, CTSB, CYSLTR1, DBX1, DNAJB12, DRC5, DYDC1, DYNAP, ELFN2, ENTHD1, ENTPD8, ESAM, EXOC3L1, EXOC3L4, EXTL1, F2, FAM237B, FGF9, FOXD1, FRMD7, FSCN2, GABRA6, GATA1,
GATA3, GATA4, GFRA3, GGT5, GHRL, GLT6D1, GNLY, GPAT4, GPR12, GPR151, H4C13, HCN3, HSPA1L, HSPB9, HTR1E, IFITM10, IGF1R, IL1A, IL6, INTS13, KCNA6, KCND1, KCNE4, KCNG2, KCNK4,
KLB, KLHL6, LBH, LBHD2, LCA5L, LMX1A, LRRC32, LY6G6D, LY6L, MAB21L3, MAPK8IP2, MAS1, MEFV, METTL21C, MICOS10, MMP17, MON2, MTX2, MUSK, MYH4, MYMX, NDRG1, NDUFA10, NHLRC4, NIM1K,
NME3, NMUR1, NPIPA8, NPY2R, NUTM2B, OOSP3, OOSP4B, OR13A1, OR1G1, OR1L6, OR52N4, OR56A5, ORC4, OTUD6A, OXER1, OXGR1, PALMD, PAM16, PASD1, PCARE, PCDHGA12, PCDHGB2, PCDHGC4, PDCD1LG2, PDE1C,
PLA2G4E, PLCD4, PLEKHD1, PLVAP, PNISR, POM121L2, POTEC, PPP2R3A, PRPH, PRR18, PRRT1B, PSMA8, RAB40AL, RAB7B, RANBP3L, RASA2, RAX, REP15, RFX3, RGPD6, RGS4, RPLP0, RSPH10B2, SACK1A, SAMD9L,
SBK3, SBSPON, SCNN1B, SERPINB3, SFTA2, SFTPD, SHISAL2A, SIGLEC15, SIPA1L2, SLC23A1, SLC26A1, SLC2A7, SLC66A3, SLC6A13, SNTN, SP2, SP7, SPAG1, SPATA31H1, SPDYE11, SPINT3, SRD5A2, SREBF2, STAT3, STING1,
SYNJ2, TARS3, TAS1R1, TAS2R3, TCP11, THPO, TMA16, TMC2, TMEM121, TMEM156, TNFRSF19, TNFSF15, TOPORS, TREH, TRMT10A, TRPC5OS, TSBP1, TSGA13, TSPYL5, TTC16, TTLL8, U2AF1L4, UBA7, UFSP1, UQCRFS1,
UTS2B, VIT, VMO1, WDFY4, ZNF366, ZNF436
